Organism: Homo sapiens
Source: Harmonizome dataset CMAP Signatures of Differentially Expressed Genes for Small Molecules
Set type: small molecule perturbation
Association: gene-small molecule associations by differential expression of gene following small molecule perturbation
Measurement: gene expression by microarray

Increased expression (97):
ABCC3 ACTR1B ADGRF1 ANKRD12 AP1S1 ARHGAP10 ATP6V1C1 B9D1 BAG4 BTN3A2 C6orf120 CAPN10 CASP2 CBFA2T2 CCN3 CCNT2 CES3 CLEC16A CLPX CNOT4 CREM CTTN DNAJA2 EIF2S3 ELF1
ETAA1 FAS FCF1 FH FSCN1 GEMIN4 GLE1 GUSBP3 H2AC18 HPS1 IGFBP5 IL22 ING4 ITM2B LOC644450 LSM5 MAP3K12 MAX MBTD1 MED28 MEX3D MFHAS1 MFNG MYL12A N4BP2L2
NDUFA5 NEBL NLK NPEPL1 NUCKS1 NUP98 P3H4 PAFAH2 PGAP1 PLEKHM1 PLIN2 PPP1R7 PRKCH PTPN21 RAPGEF5 RBL2 RDX RNF39 RRN3 RSRP1 RUNX1 SH2B1 SIAH1 SLC1A1 SLC30A5
SLC48A1 SLC9A8 SS18 STARD5 STOM STX16 SULT1A2 TBL1X TCAF1 TCF3 TFAP4 TNFRSF25 TOR1AIP1 TSC2 WAPL XRCC4 ZFYVE9 ZMYM2 ZMYM5 ZNF253 ZNF358 ZNF592

Decreased expression (100):
DMTN, PPT2, PPBP, CHAC1, TRNAU1AP, DCLRE1A, PCYT2, NPM3, TMEM132A, KCNMB3, TBP, SCML2, STX17, UBTD1, FBRS, CLIP2, TBC1D17, SCARA3, RPGR, LRRC61, PUS1, CASZ1, CLN6, PRICKLE3, TSC22D4,
ZNF574, FAM53B, GFPT2, TOM1, MTERF1, TCN1, STEEP1, RIN1, BANK1, LZTR1, GRWD1, AP5Z1, METTL2B, AP1G2, ACADS, MAGEF1, NR1H3, PLEKHA6, CMKLR2, CNTNAP1, MICAL1, TRABD, PLEKHM2, USP19, IRF9,
NUDT11, CSPP1, HOXC10, MXD3, SLC39A7, CHD3, ZNF32, CBX7, HOMER2, TINAGL1, ITGB2, PTGS2, EIF5A2, TMEM242, SMARCB1, CHMP6, MTMR12, SPATA2L, POLR1B, C8ORF60, ATXN2, PLD3, TM7SF2, TRAPPC14, MAST3,
SH3GL1, NCS1, UBQLN4, OLFML2A, POMT1, ZBTB22, SAMD9, SNAP29, ALPK1, ZMAT5, CHKB, ERAP2, SMA4, HOXA1, RNF31, PLD2, MED15, SIX1, SNX15, TPCN1, POLH, PLEKHB1, YJU2, FURIN, TOLLIP

Gene set: benzonatate-1801
